DGKA
Homo sapiens, Harmonizome dataset CM4AI KOLF21J CRISPRi Gene Perturbation Atlas

diacylglycerol kinase, alpha 80kDa. The protein encoded by this gene belongs to the eukaryotic diacylglycerol kinase family. It acts as a modulator that competes with protein kinase C for the second messenger diacylglycerol in intracellular signaling pathways. It also plays an important role in the resynthesis of phosphatidylinositols and phosphorylating diacylglycerol to phosphatidic acid. Alternative splicing occurs at this locus and four transcript variants encoding the same protein have been identified. [provided by RefSeq, Jul 2008] (NCBI Entrez Gene Database, 1606)

Set type: gene perturbation
Association: gene-gene perturbation associations by differential expression of gene A following perturbation of gene B
Measurement: gene expression by RNA-seq

Increased expression (246):
TBXA2R, MYZAP, GPR149, CD248, MST1R, ADGRB1, TRAF3, PLA1A, UNC13C, RTP1, CFAP53, RNASEL, IGSF23, OTX1, CD177, HLA-DQB1, TINCR, SLC39A4, TSNAXIP1, NTSR1, PHYHIPL, DNAAF6, VTN, AKAP14, ADAMTS9,
CARD18, CHADL, TBX21, WRAP73, SPAG17, NRN1, PIGN, NDRG1, CCDC110, RNF14, SACM1L, MLLT10, SELPLG, NYAP2, PVRIG, IYD, ZNF491, SLC15A5, CACNA1F, APOA2, EPHX4, TAS2R1, SNTB2, SERF1A, POSTN,
TRPV2, HAS1, KCNJ2, UCP3, HCRTR1, MUC6, PKP1, HES3, RRAS, PEAR1, AFM, DUSP15, GSTM5, MS4A4E, ABCG5, FOXD1, SPMIP9, PNMA8B, GBP4, TNFRSF11B, GPR34, PNLIPRP2, PHF11, ACER1, TCERG1L,
DUSP8, DNAAF1, SAXO5, DERPC, MYOCOS, CBLIF, ZC3H11C, TMEM278, SAXO4, SPMIP3, SHISAL2A, TMEM238L, IHO1, CLEC20A, GSTT4, FNDC11, JHY, KRT81, FMO1, PDF, BPHL, PLEKHD1, GZMM, NHLRC4, CCDC92,
ULBP1, PTP4A1, CALCA, KIN, WDR35, DDX60L, MYOT, GLIPR1L2, SAA4, ACSL5, ACTL6B, RAB36, GATA2, SLC22A8, PRDM6, CSAG1, PRG4, NPIPB8, RAI14, HAL, ASPHD2, C9orf152, CYP2B6, CCDC154, NYX,
TRIM7, ZNF2, DKKL1, LCNL1, C11orf91, SPATA31E1, HSPA1L, PCDHGB5, FOXP2, CPA2, MRGPRG, DNAJC27, WDR72, SLA, SULT2B1, LY6G6D, ECE2, SAP130, DNAJC16, KLF2, AKR7A3, AGXT2, KANSL1L, CLEC18C, TEKT5,
HK3, GRIN3B, SCARF1, ANKS4B, CITED1, APBB1IP, RANBP3L, ZNF625, SLC6A20, MTPAP, CHM, ITGB2, COMMD10, ABCB5, MRAP, APBB3, ZNF843, SHISA7, SHE, CRYGA, NT5E, SP6, MYL4, MYL7, TNFSF4,
GAD1, ARID5A, PROM2, YY2, C8orf74, ARRDC2, WSB1, FNDC9, ART1, APOA5, TTLL9, OCSTAMP, ADPGK, CFI, MEIKIN, MARVELD1, HIGD1B, DLEC1, C10orf90, THEM5, ABCD1, CCDC78, EPN3, RSPH9, CTNND1,
PLGLB1, TGM1, PSMA8, SMPD3, ADAM20, MMRN1, EVI2B, GPRC5D, VWC2L, KIF19, TMEM255A, VPREB3, CHUK, GPC6, SELENOF, EIF4EBP3, CDADC1, SH3GLB1, COL10A1, RTCA, CLIP3, PAN3, RTF1, ANKRD24, ITM2C,
FAM199X, MCU, ANOS1, SPATA13, KREMEN2, TCL1A, NPHP3, SUN1, ELAC1, DNM1L, DNASE1, APP-DT, CHST8, PCDHA10, CPQ, FZD2, SSTR2, DMAC2, TLL1, FBXO22, GMFB

Decreased expression (123):
- CDCA3 (cell division cycle associated 3)
- SLC66A1 (solute carrier family 66 member 1)
- CCDC60 (coiled-coil domain containing 60)
- SYT3 (synaptotagmin 3)
- SERP2 (stress associated endoplasmic reticulum protein family member 2)
- LGALS1 (galectin 1)
- PITPNM1 (phosphatidylinositol transfer protein membrane associated 1)
- BTN2A1 (butyrophilin subfamily 2 member A1)
- KANTR (KANTR integral membrane protein)
- SELENBP1 (selenium binding protein 1)
- ANO2 (anoctamin 2)
- ADCK2 (aarF domain containing kinase 2)
- A4GALT (alpha 1,4-galactosyltransferase (P1PK blood group))
- CROT (carnitine O-octanoyltransferase)
- MATN4 (matrilin 4)
- CNN3 (calponin 3)
- HYKK (hydroxylysine kinase)
- C19orf84 (chromosome 19 open reading frame 84)
- ZKSCAN3 (zinc finger with KRAB and SCAN domains 3)
- CMTM3 (CKLF like MARVEL transmembrane domain containing 3)
- GPSM3 (G protein signaling modulator 3)
- ZNF189 (zinc finger protein 189)
- DACT1 (dishevelled binding antagonist of beta catenin 1)
- TRMT61A (tRNA methyltransferase 61A)
- HOOK3 (hook microtubule tethering protein 3)
- RPL3 (ribosomal protein L3)
- ERVH48-1 (endogenous retrovirus group 48 member 1, envelope)
- SETDB2 (SET domain bifurcated histone lysine methyltransferase 2)
- KBTBD12 (kelch repeat and BTB domain containing 12)
- GTPBP4 (GTP binding protein 4)
- SCRIB (scribble planar cell polarity protein)
- CILP2 (cartilage intermediate layer protein 2)
- SIRPA (signal regulatory protein alpha)
- ZSCAN31 (zinc finger and SCAN domain containing 31)
- RPS5 (ribosomal protein S5)
- DDHD2 (DDHD domain containing 2)
- CARS2 (cysteinyl-tRNA synthetase 2, mitochondrial)
- SOD2 (superoxide dismutase 2)
- DOCK9 (dedicator of cytokinesis 9)
- SUGP1 (SURP and G-patch domain containing 1)
- AVEN (apoptosis and caspase activation inhibitor)
- PFDN2 (prefoldin subunit 2)
- HPGD (15-hydroxyprostaglandin dehydrogenase)
- HSPA12B (heat shock protein family A (Hsp70) member 12B)
- GAPDH (glyceraldehyde-3-phosphate dehydrogenase)
- CACNA1G (calcium voltage-gated channel subunit alpha1 G)
- HSH2D (hematopoietic SH2 domain containing)
- FOSL2 (FOS like 2, AP-1 transcription factor subunit)
- NOXA1 (NADPH oxidase activator 1)
- INHBE (inhibin subunit beta E)
- BTN3A3 (butyrophilin subfamily 3 member A3)
- FGF23 (fibroblast growth factor 23)
- SV2C (synaptic vesicle glycoprotein 2C)
- C1orf53 (chromosome 1 open reading frame 53)
- SERPINA10 (serpin family A member 10)
- TNNI3 (troponin I3, cardiac type)
- C4orf50 (chromosome 4 open reading frame 50)
- FCGBP (Fc gamma binding protein)
- NME8 (NME/NM23 family member 8)
- GLYCTK (glycerate kinase)
- TMEM255B (transmembrane protein 255B)
- CRYBB1 (crystallin beta B1)
- CRTAC1 (cartilage acidic protein 1)
- DEUP1 (deuterosome assembly protein 1)
- FRAT1 (FRAT regulator of Wnt signaling pathway 1)
- RPS20 (ribosomal protein S20)
- PEAK3 (PEAK family member 3)
- MED26 (mediator complex subunit 26)
- TEX11 (testis expressed 11)
- CFAP90 (cilia and flagella associated protein 90)
- SHLD3 (shieldin complex subunit 3)
- FAT2 (FAT atypical cadherin 2)
- TEX53 (testis expressed 53)
- HDDC3 (HD domain containing 3)
- GBX1 (gastrulation brain homeobox 1)
- LIF (LIF interleukin 6 family cytokine)
- LYG1 (lysozyme g1)
- SMIM36 (small integral membrane protein 36)
- MAN2A2 (mannosidase alpha class 2A member 2)
- TP53INP2 (tumor protein p53 inducible nuclear protein 2)
- IL23A (interleukin 23 subunit alpha)
- NLRP1 (NLR family pyrin domain containing 1)
- LTB4R (leukotriene B4 receptor)
- UAP1L1 (UDP-N-acetylglucosamine pyrophosphorylase 1 like 1)
- CPTP (ceramide-1-phosphate transfer protein)
- PANK4 (pantothenate kinase 4 (inactive))
- EFNB1 (ephrin B1)
- MISP3 (MISP family member 3)
- SMIM1 (small integral membrane protein 1 (Vel blood group))
- SSUH2 (ssu-2 homolog)
- C22orf15 (chromosome 22 open reading frame 15)
- NPIPA2 (nuclear pore complex interacting protein family member A2)
- SEPTIN3 (septin 3)
- RPLP2 (ribosomal protein lateral stalk subunit P2)
- SPTBN4 (spectrin beta, non-erythrocytic 4)
- GCC2 (GRIP and coiled-coil domain containing 2)
- SH3TC2 (SH3 domain and tetratricopeptide repeats 2)
- CSGALNACT1 (chondroitin sulfate N-acetylgalactosaminyltransferase 1)
- MSANTD2 (Myb/SANT DNA binding domain containing 2)
- ZNF688 (zinc finger protein 688)
- SERTAD4 (SERTA domain containing 4)
- C17orf100 (chromosome 17 open reading frame 100)
- NICN1 (nicolin 1, tubulin polyglutamylase complex subunit)
- EPHX1 (epoxide hydrolase 1)
- PGCKA1 (PDCD10 and GCKIII kinases associated 1)
- API5 (apoptosis inhibitor 5)
- EPN2 (epsin 2)
- MSRB1 (methionine sulfoxide reductase B1)
- BCR (BCR activator of RhoGEF and GTPase)
- DYNLT3 (dynein light chain Tctex-type 3)
- CHST12 (carbohydrate sulfotransferase 12)
- SEC14L5 (SEC14 like lipid binding 5)
- RNPS1 (RNA binding protein with serine rich domain 1)
- ABR (ABR activator of RhoGEF and GTPase)
- TAF15 (TATA-box binding protein associated factor 15)
- PSMC5 (proteasome 26S subunit, ATPase 5)
- ABCG1 (ATP binding cassette subfamily G member 1)
- HSPA1B (heat shock protein family A (Hsp70) member 1B)
- WDR62 (WD repeat domain 62)
- FAM163B (family with sequence similarity 163 member B)
- BMPER (BMP binding endothelial regulator)
- TSPAN11 (tetraspanin 11)
- ADPRM (ADP-ribose/CDP-alcohol diphosphatase, manganese dependent)
